Gene list: Timapiprant
Species: Homo sapiens
Database: Enrichr library Proteomics Drug Atlas 2023
Set type: proteins whose abundance changes after treatment with a compound
Resource: https://www.nature.com/articles/s41587-022-01539-0

Up-regulated or higher (142):
- ABCB4 (ATP binding cassette subfamily B member 4)
- ABRACL (ABRA C-terminal like)
- ADAM22 (ADAM metallopeptidase domain 22)
- ADCY9 (adenylate cyclase 9)
- ADGRA3 (adhesion G protein-coupled receptor A3)
- ADGRF1 (adhesion G protein-coupled receptor F1)
- ALDH1A3 (aldehyde dehydrogenase 1 family member A3)
- ANKRD10 (ankyrin repeat domain 10)
- APOL2 (apolipoprotein L2)
- ARAP2 (ArfGAP with RhoGAP domain, ankyrin repeat and PH domain 2)
- ATP1A4 (ATPase Na+/K+ transporting subunit alpha 4)
- ATXN2 (ataxin 2)
- BAG4 (BAG cochaperone 4)
- BCORL1 (BCL6 corepressor like 1)
- CAPN6 (calpain 6)
- CCNQ (cyclin Q)
- CCP110 (centriolar coiled-coil protein 110)
- CDC26 (cell division cycle 26)
- CEP72 (centrosomal protein 72)
- CLASP2 (cytoplasmic linker associated protein 2)
- CLTA (clathrin light chain A)
- COBL (cordon-bleu WH2 repeat protein)
- COMMD8 (COMM domain containing 8)
- COPRS (coordinator of PRMT5 and differentiation stimulator)
- CPTP (ceramide-1-phosphate transfer protein)
- CSTF2 (cleavage stimulation factor subunit 2)
- CYBRD1 (cytochrome b reductase 1)
- CYP1A1 (cytochrome P450 family 1 subfamily A member 1)
- DBI (diazepam binding inhibitor, acyl-CoA binding protein)
- DERPC (DERPC proline and glycine rich nuclear protein)
- DIPK1B (divergent protein kinase domain 1B)
- DMD (dystrophin)
- DOHH (deoxyhypusine hydroxylase)
- EIF4EBP2 (eukaryotic translation initiation factor 4E binding protein 2)
- ELF4 (E74 like ETS transcription factor 4)
- ENOX2 (ecto-NOX disulfide-thiol exchanger 2)
- ENSA (endosulfine alpha)
- EPHA4 (EPH receptor A4)
- ERH (ERH mRNA splicing and mitosis factor)
- FGFBP1 (fibroblast growth factor binding protein 1)
- FHIT (fragile histidine triad diadenosine triphosphatase)
- FOSL1 (FOS like 1, AP-1 transcription factor subunit)
- FRS2 (fibroblast growth factor receptor substrate 2)
- FSD1L (fibronectin type III and SPRY domain containing 1 like)
- GCH1 (GTP cyclohydrolase 1)
- GDA (guanine deaminase)
- GDF15 (growth differentiation factor 15)
- GLRX (glutaredoxin)
- GNAZ (G protein subunit alpha z)
- GSE1 (Gse1 coiled-coil protein)
- HAS3 (hyaluronan synthase 3)
- HAUS7 (HAUS augmin like complex subunit 7)
- HINT1 (histidine triad nucleotide binding protein 1)
- HIPK2 (homeodomain interacting protein kinase 2)
- HLA-F (major histocompatibility complex, class I, F)
- HPCAL1 (hippocalcin like 1)
- HSPA8 (heat shock protein family A (Hsp70) member 8)
- HYPK (huntingtin interacting protein K)
- IKBKG (inhibitor of nuclear factor kappa B kinase regulatory subunit gamma)
- KHK (ketohexokinase)
- KRT222 (keratin 222)
- LGALS3 (galectin 3)
- LIPH (lipase H)
- LMO7 (LIM domain 7)
- MAGEF1 (MAGE family member F1)
- MCOLN3 (mucolipin TRP cation channel 3)
- MKRN1 (makorin ring finger protein 1)
- MPHOSPH9 (M-phase phosphoprotein 9)
- MRFAP1 (Morf4 family associated protein 1)
- MRPL50 (mitochondrial ribosomal protein L50)
- MSX2 (msh homeobox 2)
- MT2A (metallothionein 2A)
- MYL6 (myosin light chain 6)
- MYNN (myoneurin)
- N4BP3 (NEDD4 binding protein 3)
- NALCN (sodium leak channel, non-selective)
- NDFIP2 (Nedd4 family interacting protein 2)
- NDUFV2 (NADH:ubiquinone oxidoreductase core subunit V2)
- NENF (neudesin neurotrophic factor)
- NUCB1 (nucleobindin 1)
- OTUB2 (OTU deubiquitinase, ubiquitin aldehyde binding 2)
- P2RX4 (purinergic receptor P2X 4)
- PCMTD1 (protein-L-isoaspartate (D-aspartate) O-methyltransferase domain containing 1)
- PCSK9 (proprotein convertase subtilisin/kexin type 9)
- PDE9A (phosphodiesterase 9A)
- PEX19 (peroxisomal biogenesis factor 19)
- PFDN1 (prefoldin subunit 1)
- PIP (prolactin induced protein)
- PLAAT3 (phospholipase A and acyltransferase 3)
- PLEKHG5 (pleckstrin homology and RhoGEF domain containing G5)
- PPCDC (phosphopantothenoylcysteine decarboxylase)
- PRAG1 (PEAK1 related, kinase-activating pseudokinase 1)
- PSMB10 (proteasome 20S subunit beta 10)
- PTMA (prothymosin alpha)
- RABEP2 (rabaptin, RAB GTPase binding effector protein 2)
- RALGAPA2 (Ral GTPase activating protein catalytic subunit alpha 2)
- RGS20 (regulator of G protein signaling 20)
- RNASEH2C (ribonuclease H2 subunit C)
- RNF145 (ring finger protein 145)
- RNF8 (ring finger protein 8)
- ROR1 (ROR family WNT receptor 1)
- ROS1 (ROS proto-oncogene 1, receptor tyrosine kinase)
- RTN4RL2 (reticulon 4 receptor like 2)
- RWDD3 (RWD domain containing 3)
- SCRN3 (secernin 3)
- SEMA3A (semaphorin 3A)
- SEMA4B (semaphorin 4B)
- SEMA7A (semaphorin 7A (JohnMiltonHagen blood group))
- SGSH (N-sulfoglucosamine sulfohydrolase)
- SIVA1 (SIVA1 apoptosis inducing factor)
- SLC16A6 (solute carrier family 16 member 6)
- SLC2A3 (solute carrier family 2 member 3)
- SLC6A17 (solute carrier family 6 member 17)
- SMAD3 (SMAD family member 3)
- SPC24 (SPC24 component of NDC80 kinetochore complex)
- SPTBN5 (spectrin beta, non-erythrocytic 5)
- STC2 (stanniocalcin 2)
- STK40 (serine/threonine kinase 40)
- TAX1BP3 (Tax1 binding protein 3)
- TENT5A (terminal nucleotidyltransferase 5A)
- TIMM10 (translocase of inner mitochondrial membrane 10)
- TIMM9 (translocase of inner mitochondrial membrane 9)
- TMEM67 (transmembrane protein 67)
- TMTC2 (transmembrane O-mannosyltransferase targeting cadherins 2)
- TNFSF9 (TNF superfamily member 9)
- TRAF3IP2 (TRAF3 interacting protein 2)
- TSEN15 (tRNA splicing endonuclease subunit 15)
- TTC31 (tetratricopeptide repeat domain 31)
- UBE2G2 (ubiquitin conjugating enzyme E2 G2)
- VGF (VGF nerve growth factor inducible)
- WSB1 (WD repeat and SOCS box containing 1)
- XTBD1 (XRN2 binding domain containing 1)
- YAP1 (Yes1 associated transcriptional regulator)
- ZC3HAV1 (zinc finger CCCH-type containing, antiviral 1)
- ZCCHC24 (zinc finger CCHC-type containing 24)
- ZFYVE21 (zinc finger FYVE-type containing 21)
- ZMYM6 (zinc finger MYM-type containing 6)
- ZNF319 (zinc finger protein 319)
- ZNF362 (zinc finger protein 362)
- ZNF503 (zinc finger protein 503)
- ZNF587B (zinc finger protein 587B)
- ZNF724 (zinc finger protein 724)

Down-regulated or lower (145):
ABCC3, AGFG2, AHR, ALDH3B1, ALPK1, ALYREF, ANKRD13B, APBA3, APBB1, ARHGEF4, ARSD, ASB1, ATG2B, ATG4D, B4GALT4, BAK1, BBS2, BLOC1S6, BLZF1, BPTF, BRD10, CAPN15, CCDC18, CEBPA, CEBPB,
CLTCL1, CMC4, CRY2, DAD1, DBNL, DCUN1D4, DDX60L, DEPDC5, DISP2, DMTN, DNAH2, DNAH5, DNASE1L1, ELOVL6, EMC4, FAAH2, FAM241B, FBXL2, FBXO28, FBXO34, FER1L5, FGF2, FN1, FOXP1, FUT1,
GALNT13, GEMIN7, GJC1, HOXB9, HRH1, HYAL2, IFT70A, IFT70B, IGFN1, KDELR3, KIAA1958, KIF27, KLK10, KMT2B, KSR2, LIN37, LMBRD1, LPIN1, LRRC58, MAGEA6, MAPK8IP3, MARVELD3, MEST, METTL6, MEX3A,
MIPOL1, MRM2, MSX1, MTUS2, MYH6, MZT2B, NOL3, NR1D2, NRP1, NRXN3, NTSR1, OGFOD3, OPHN1, PGAP1, PIGL, PLEKHA3, PLEKHB1, PMS2, PRDM10, PROS1, PRRX2, RAD51D, RASSF3, RBL2, RNASEH1,
RNF115, RNF135, RPAIN, RTL8C, S100A10, SASH1, SCMH1, SEC61A1, SEC61B, SENP8, SEZ6L2, SFT2D3, SH2D5, SLC27A3, SLC35C1, SLC49A4, SMPD1, SP140, SPPL3, SPTBN4, STARD13, TASP1, TDRD9, TEC, TEN1,
TESK1, TM7SF2, TMEM129, TMEM231, TMEM38B, TRIML2, TSNARE1, TSPAN4, TTLL4, TUBAL3, UBXN2A, ULBP1, ULK1, WTIP, ZBED8L, ZDHHC12, ZKSCAN4, ZNF14, ZNF317, ZNF76
